Organism: Homo sapiens
Source: Harmonizome dataset Tahoe Therapeutics Tahoe 100M Perturbation Atlas
Set type: drug perturbation
Association: gene-drug perturbation associations by differential expression of gene following drug perturbation
Measurement: gene expression by RNA-seq

Increased expression (100):
GBE1 CD55 HSP90B1 ESYT2 SMOC1 TPT1 AUTS2 MCL1 HERC4 HSPA8 CTBP2 P4HB CDH13 SQSTM1 PRELID2 EEF1A1 SLC2A3 CTIF EZR NCOR2 DENND1A AGAP1 GPRC5A XYLT1 ATP2B1
BNIP3 DYNC1H1 TNFAIP3 HIVEP2 MAP7 NDRG1 RPS6 CAMTA1 PGK1 FAM107B LSAMP TENM2 HDAC4 PTPRM RABGEF1 CREB3L2 FNIP1 SRRM2 HLA-A ATP1B3 BZW1 ITGA5 EIF1 LRRFIP1 INTS6
RPS12 DPP10 CHL1 SMAD2 BNIP3L FMNL2 NR4A3 IMMP2L HLA-B SDK1 ARHGEF10 LGALS3 IGFBP3 AGTPBP1 PRKN MAML3 AKAP13 SVIL DNER FAM219A PPP1R15A KRT19 ATXN1 NEDD4L SOD2
OGDH GNPDA1 SPTAN1 DST RPL7A NR4A2 RAD51B NRXN3 ATF3 PDE3A ZC3HAV1 PKM RPL4 GLRX EEF2 ZMIZ1 NBEAL1 TTC28 TPM3 LINGO2 RPL37A MAFK GFPT1 CACNA2D3 OXSR1

Decreased expression (100):
- CDH11 (cadherin 11)
- GDA (guanine deaminase)
- TXNRD1 (thioredoxin reductase 1)
- CYP1B1 (cytochrome P450 family 1 subfamily B member 1)
- ASPH (aspartate beta-hydroxylase)
- SMYD3 (SET and MYND domain containing 3)
- TFPI2 (tissue factor pathway inhibitor 2)
- SLC7A11 (solute carrier family 7 member 11)
- HSPA5 (heat shock protein family A (Hsp70) member 5)
- SEMA3A (semaphorin 3A)
- NRCAM (neuronal cell adhesion molecule)
- COL5A2 (collagen type V alpha 2 chain)
- NAMPT (nicotinamide phosphoribosyltransferase)
- NEK7 (NIMA related kinase 7)
- CENPF (centromere protein F)
- SPOCK1 (SPARC (osteonectin), cwcv and kazal like domains proteoglycan 1)
- TOP2A (DNA topoisomerase II alpha)
- CXCL8 (C-X-C motif chemokine ligand 8)
- NUCKS1 (nuclear casein kinase and cyclin dependent kinase substrate 1)
- NALF1 (NALCN channel auxiliary factor 1)
- MKI67 (marker of proliferation Ki-67)
- PTMA (prothymosin alpha)
- ADAMTS6 (ADAM metallopeptidase with thrombospondin type 1 motif 6)
- TNPO1 (transportin 1)
- PLCB1 (phospholipase C beta 1)
- EFNA5 (ephrin A5)
- SLC7A2 (solute carrier family 7 member 2)
- CTSC (cathepsin C)
- ENAH (ENAH actin regulator)
- ASPM (assembly factor for spindle microtubules)
- TFPI (tissue factor pathway inhibitor)
- DCBLD2 (discoidin, CUB and LCCL domain containing 2)
- NCOA7 (nuclear receptor coactivator 7)
- VIM (vimentin)
- TMSB10 (thymosin beta 10)
- RTN4 (reticulon 4)
- COL4A5 (collagen type IV alpha 5 chain)
- RBM39 (RNA binding motif protein 39)
- MDM2 (MDM2 proto-oncogene)
- RTN1 (reticulon 1)
- DIAPH3 (diaphanous related formin 3)
- VCL (vinculin)
- ATAD1 (ATPase family AAA domain containing 1)
- ITGB1 (integrin subunit beta 1)
- OSMR (oncostatin M receptor)
- GNAS (GNAS complex locus)
- HSPD1 (heat shock protein family D (Hsp60) member 1)
- RBMS3 (RNA binding motif single stranded interacting protein 3)
- PTGR1 (prostaglandin reductase 1)
- ABCC2 (ATP binding cassette subfamily C member 2)
- MAP3K20 (mitogen-activated protein kinase kinase kinase 20)
- CSGALNACT1 (chondroitin sulfate N-acetylgalactosaminyltransferase 1)
- SRGN (serglycin)
- PHF20 (PHD finger protein 20)
- PABPC1 (poly(A) binding protein cytoplasmic 1)
- ARL6IP1 (ARL6 interacting reticulophagy regulator 1)
- LAMB1 (laminin subunit beta 1)
- ANLN (anillin, actin binding protein)
- BMERB1 (bMERB domain containing 1)
- SMC4 (structural maintenance of chromosomes 4)
- NF1 (neurofibromin 1)
- TM4SF1 (transmembrane 4 L six family member 1)
- NAP1L1 (nucleosome assembly protein 1 like 1)
- AP1S3 (adaptor related protein complex 1 subunit sigma 3)
- NPAS2 (neuronal PAS domain protein 2)
- HSP90AB1 (heat shock protein 90 alpha family class B member 1)
- PALLD (palladin, cytoskeletal associated protein)
- PCBP3 (poly(rC) binding protein 3)
- HNRNPU (heterogeneous nuclear ribonucleoprotein U)
- CHML (CHM like Rab escort protein)
- KIF14 (kinesin family member 14)
- PRKD3 (protein kinase D3)
- PBX1 (PBX homeobox 1)
- COL8A1 (collagen type VIII alpha 1 chain)
- CDC42BPA (CDC42 binding protein kinase alpha)
- SRGAP1 (SLIT-ROBO Rho GTPase activating protein 1)
- SLC25A5 (solute carrier family 25 member 5)
- HNRNPA2B1 (heterogeneous nuclear ribonucleoprotein A2/B1)
- STXBP5 (syntaxin binding protein 5)
- IGF2BP3 (insulin like growth factor 2 mRNA binding protein 3)
- TAF1D (TATA-box binding protein associated factor, RNA polymerase I subunit D)
- CARD16 (caspase recruitment domain family member 16)
- SLC25A37 (solute carrier family 25 member 37)
- TMX4 (thioredoxin related transmembrane protein 4)
- ARHGAP29 (Rho GTPase activating protein 29)
- CENPE (centromere protein E)
- KPNB1 (karyopherin subunit beta 1)
- EIF4A1 (eukaryotic translation initiation factor 4A1)
- PUM2 (pumilio RNA binding family member 2)
- MFF (mitochondrial fission factor)
- PHF14 (PHD finger protein 14)
- NIPBL (NIPBL cohesin loading factor)
- EXO1 (exonuclease 1)
- SERPINE2 (serpin family E member 2)
- EVA1C (eva-1 homolog C)
- ANKRD28 (ankyrin repeat domain 28)
- CALM2 (calmodulin 2)
- XRCC5 (X-ray repair cross complementing 5)
- RPS24 (ribosomal protein S24)
- HNRNPH1 (heterogeneous nuclear ribonucleoprotein H1)

Gene list: palbociclib_NCI-H460
palbociclib perturbation in NCI-H460 cell line (Tahoe Therapeutics)
